Organism: Mus musculus (genes given as human orthologs)
Source: Harmonizome dataset GEO Signatures of Differentially Expressed Genes for Gene Perturbations
Set type: gene perturbation
Association: gene-gene associations by differential expression of gene A following perturbation of gene B
Measurement: gene expression by microarray

Increased expression (280):
ABCA4, ABCG5, ACOT2, ACTA1, ACTL6B, ACTR8, ADAM18, AGT, AKR7A2, ALDOB, ALK, ALKBH3, ALPI, AMH, ANKRD13A, ANKRD61, ARFRP1, ASB11, ASB5, ATP5MC1, ATP6V0A1, AVIL, AZGP1, BAG4, BCO2,
BPNT2, CA10, CAMP, CAP1, CAPN6, CAPZA3, CBLIF, CCDC86, CCDC88C, CCL22, CCND3, CD4, CD70, CDC42EP1, CDC50A, CEL, CGGBP1, CGNL1, CHST4, CIDEB, CITED1, CITED2, CLDN1, CLEC16A, CLEC4M,
CLN3, CNN2, COLQ, COMMD5, CRP, CRYGA, CRYM, CTDP1, CYFIP2, CYP24A1, CYP51A1, DKK1, DNAJB6, DNASE2B, DRG1, DSCAM, DSCAML1, DTYMK, DUOXA2, DUSP15, DUSP26, DYNLT3, EFNB2, ELOVL3, ELOVL4,
ENAM, EPB41L3, EPYC, EVA1C, FAM3D, FAM81A, FASTKD2, FDPS, FEZ2, FGF10, FGF18, FRAT1, FSTL1, FUT7, GABARAPL2, GATC, GBP2, GCM1, GFRA3, GHRH, GPN3, GTF2H1, H2BC10, HAND2, HAO1,
HAO2, HEPH, HGD, HNF1A, HORMAD1, HOXA10, HOXB5, HOXC5, HOXD1, HRH4, HSF4, IFI44L, IGFBP2, IL12A, IL12RB2, IL2RB, IMMP1L, INSL5, IRX2, ISOC1, JUN, KCNA7, KCTD20, KHDRBS2, KLHL10,
KPNA3, KY, LARP1, LINGO1, LMX1B, LRRC23, LRRC42, LRRC59, LRRN1, LTB4R2, LYPD8, MAP3K20, MAP6, MBD3L1, MCM4, MDK, MED10, MIX23, MIXL1, MORC1, MRPS9, MS4A10, MSL1, MYH1, MYH4,
MYOM1, NDUFA2, NECAB3, NEDD1, NPAS1, NPC2, NR1I3, NSG2, NTF3, NTRK2, OBP2B, ODF4, OGA, ONECUT1, OS9, OVGP1, PACRG, PAFAH1B1, PAIP2B, PALMD, PAPOLB, PAPOLG, PCDHA12, PCDHB1, PCMTD2,
PDIK1L, PIK3R1, PNPO, POLDIP2, POPDC3, PPP1R7, PRG3, PRKCI, PRMT3, PVALB, PYGM, RAB28, RBBP9, RBM18, RCVRN, RFLNB, RHOT2, RIOK1, RLN1, SCG3, SCN9A, SCUBE2, SDSL, SEH1L, SEMA3C,
SH3GL2, SH3GLB2, SH3TC1, SHH, SIX1, SLAMF8, SLC12A1, SLC18A3, SLC19A3, SLC22A12, SLC22A24, SLC26A1, SLC2A2, SLC30A7, SLC35F4, SLC38A5, SLC5A7, SLC6A20, SLCO1C1, SMAD1, SNF8, SOWAHA, SOX2, SPO11, SPON2,
SPTLC1, SRRM4, SSBP3, ST6GALNAC1, TAF7L, TAGLN3, TAL1, TBX1, TBX18, TBX5, TESK1, TEX10, TFAP2B, TFF1, TFPI2, THBS4, TLCD2, TM4SF20, TM7SF2, TMCC2, TMEM184C, TMEM35A, TMEM60, TMEM82, TMOD2,
TMPPE, TNFSF10, TNNC2, TPGS2, TRAM1L1, TRAT1, TRDN, TSGA13, TSPAN10, TSSK2, TTN, TUBD1, TYK2, UBE2D4, UFD1, UPK2, UQCC2, UTS2, VAX2, VPS11, WBP2, XPR1, YTHDF3, ZC3HC1, ZFX,
ZIC5, ZNF276, ZNF410, ZNG1A, ZP3

Decreased expression (204):
UBL7, NAT2, GPN2, MZF1, MED19, EPHX1, SERPINF2, SAP30BP, RRAGD, BARD1, ARG2, PGR, RPL18, SLC29A2, ACOD1, GRID1, POFUT3, PDLIM1, RNF6, OLIG2, RPS25, GLDC, WFDC5, MORF4L2, COQ8B,
M1AP, CMIP, METRN, PROS1, CTLA4, TAS2R1, RAB14, FUT9, COASY, DDX18, LEF1, ANKRD12, ANG, GPX2, ZNF329, GIP, KRTAP3-1, GDPD5, HUNK, GMPPB, VAMP7, APPL2, SLC35E1, STAT4, TRPV6,
JPT1, RBM26, AMMECR1, CNOT9, AARD, VWF, MTCH1, PSMA4, MORN3, TRPM8, TPH1, CYRIB, SUPT6H, CELA2A, CFI, TSPAN32, UBALD1, RAVER1, CD3D, PARD6A, SLC22A4, HSD17B8, CLPTM1L, RPL23, NTN3,
GLYAT, ANKRD17, PIP, EPHB4, AREG, CASP14, HAL, WNT4, BDH1, PTPN18, NGRN, CHURC1, PSMA2, KLK8, RO60, CCDC25, WDR13, BMP10, CCR7, KPNA4, SLC67A1, PLA2G1B, RRAGC, MAL, CARD14,
ITGAL, FTH1, SLC71A1, TFF2, ILDR1, EPS8L1, AMOT, RETNLB, COL11A1, SERAC1, BCAR1, TMPRSS4, BBOX1, SFTPD, SCG5, RPS6KA2, IARS2, DMD, MKRN3, C8B, PHYKPL, GALNT16, CHST3, NTSR1, LPO,
B3GNT3, CLPX, CBL, PELI2, EEF1G, RASSF8, PIGA, POLR3G, SFR1, MYF5, RBBP7, CANX, ACOX3, RRP12, CASQ1, IVD, TTC8, NUDC, MRPL28, TNFRSF1B, TRAF7, FAM227B, LIMD1, TRAPPC3, TACC2,
SERPINB2, CAPN3, GCM2, POC5, COL20A1, NFE2, GLRX2, MGAT4C, TBXT, VIPR2, WDR43, GHDC, RIOK2, TMED10, ZNF235, CST9L, SUMO2, HGFAC, ANXA10, RPS5, NCMAP, GALNT6, MFAP2, PUS10, VCAM1,
MUSK, PAF1, NEUROD6, GRHPR, KCNJ10, GTF2F2, AGTR2, CAMKK2, GJB6, IMPDH1, CACNA1C, CASK, MAGEE1, INSIG2, GZMH, GRIN2A, JPH3, OPN1LW, CIT, ACTA2, MRPS16, TLR5, IL18R1, KDM5A, GABRB1,
PTHLH, TCF23, CPA2, SUMO1

Gene set: E2F1_KD_GDS4094_446_mouse_Mammary tumors
Study: GDS4094
Link: http://www.ncbi.nlm.nih.gov/geo/query/acc.cgi?acc=GDS4094
